Set: 15d butylated hydroxyanisole
Species: Rattus norvegicus
Database: Enrichr library TG GATES 2020
Set type: genes differentially expressed in rat or human cells and tissues after a compound
Resource: https://toxico.nibiohn.go.jp/english/

Genes (228):
Aacs, Abcb1a, Abcc3, Abcc9, Acaca, Acacb, Acat2, Dap, Acly, Acsf2, Acsl5, Acsm2, Acsm3, Acss2, Adh1c, Adora2b, Adss1, Agtr1a, Akr1b15, Akr1b7, Akr7a3, Aldh1a1, Aldh1l1, Ano10, Anxa7,
Apex1, Apoa4, Apobec1, Aqp11, Asb5, Atp5if1, Bckdk, Bcl6, Bdh2, C5h1orf210, Ca14, Ca2, Ca3, Cabcoco1, Cacnb2, Casp12, Cav2, Ccnd1, Cib2, Cimap1b, Cldn10, Cmya5, Cnksr3, Col1a2, Col6a3,
Commd6, Comtd1, Cped1, Creg1, Crem, Crot, Cryl1, Crym, Csrp1, Cxcl12, Cyb561, Cyb5b, Cyfip2, Cyp1a1, Cyp1a2, Cyp26a1, Cyp2j4, Cyp3a18, Cyp3a2, Cyp4f17, Cystm1, Dab1, Ddhd1, Ddx60, Dhcr7,
Dhrs1, Dlgap1, Ednra, Egr1, Elovl6, Epha3, Ephx1, Eri2, Ero1b, Fabp5, Fasn, Fmo1, Fmo5, Foxa3, Fxyd2, G0s2, Gadl1, Gale, Gbgt1, Gclc, Ggt1, Gpam, Gpm6a, Gprc5c, Gsr,
Gsta3, Gsta4, Gstm4, Gstp1, Gstt1, Gstt3, H1f0, H6pd, Hao2, Hsd17b7, Hyal3, Id2, Idi1, Igfals, Igfbp1, Igg-2a, Igll2, Inhba, Inhbe, Insig2, Irf7, Kcnk5, Kifc3, Lect2, LOC100911506,
LOC102554026, LOC134484068, LOC501038, LOC683192, Lox, Lrp3, Lrtm2, Lss, Lyz2, Mab21l3, Map4k4, MCHM2, Mcm4, Me1, Mex3b, Mgst2, Micu2, Mlh1, Mtmr7, Mup4l1, MUP8, Mvd, Nox4, Npas2, Nqo1,
Nrep, NUDT10, Obp3, Osbpl11, Pak1, Paqr9, Pde4b, Pdk1, Pdk4, Pf4, Pip4p2, Pnpla3, Popdc2, Ppp1r14a, Procr, Psat1, Pter, Ptgis, Ptgr1, Reep6, RGD1559600, Rgs16, Rhpn2, Rnaseh2b, RT1-Da,
Rtn4rl1, Sat2, Scrn1, Sec14l2, Sectm1b, Serpina7, Skil, Slc10a2, Slc13a4, Slc17a3, Slc22a30, Slc22a8, Slc30a1, Slc34a2, Ca1, Slc4a1, Slc6a6, Smagp, Sorl1, Sparc, Spin2b, Sqle, Srd5a1, St6galnac3, St8sia1,
Stard4, Steap3, Sult1c2a, Sult2a6, Thumpd1, Tle3, Tm7sf2, Tmcc2, Tmem120a, Tmem164, Tmem97, Tnfrsf9, Tpm2, Tprn, Tsc22d1, Tstd3, Tsx, Uba5, Ugt2b1, Ugt2b34, Ugt2b34l1, Wfdc21, Xk, Yipf2, Zdhhc23,
Zeb2, Zfp518b, Zfp697
